Organism: Homo sapiens
Source: Harmonizome dataset LINCS L1000 CMAP Chemical Perturbation Consensus Signatures
Set type: small molecule perturbation
Association: gene-small molecule associations by differential expression of gene following small molecule perturbation
Measurement: gene expression by L1000 assay

Increased expression (316):
SERTAD3, PRDM16, FGF17, SCNN1D, GBX2, H2AC13, LMX1B, LCN1, CXCR4, MBL1P, ZNF428, CALHM2, STK16, NEU2, ZPR1, UBE2M, ARPC4, HS1BP3, SCCPDH, PPP4C, LHX5, ZDHHC24, BRMS1, H2BC14, CUEDC2,
CAMK1, SLC12A4, GZMM, RFXANK, BMP2, C22orf31, HCN2, KCNC2, PJA1, CDX4, TRMT1, SIX1, ELMO3, URM1, TMEM209, DHRS12, TRPC3, OR3A2, GPR37L1, TSR2, GLB1L, INO80B, ZNF787, KCNH4, DCPS,
HRC, PTGES, HCRT, AGMAT, ASB13, ACSM1, ASB6, TNP1, FBXO2, CD79B, RNF126P1, PRSS53, PAOX, NEUROG1, BAG1, ABO, BCL7C, CACNA1S, GFER, PPP1R37, H2BC3, TNNT3, EYA4, RAB40AL, HOXC8,
SURF2, CDKAL1, CRYBB3, TNNI1, BMP5, RRAS, TMEM160, UTS2, FBXO40, MYL6B, CDKN2B, ERCC2, HOXD12, LSM12, SPIDR, NNMT, SLC35H1, SIX3, HEYL, SLC1A7, PRMT1, ACADL, VSX1, PDE1A, CES1P1,
GATB, PCDHGA1, GABRG3, DCAKD, RELB, ZMAT4, TTLL1, GLP2R, FOXP3, GPR68, R3HCC1, GEMIN7, B4GALT7, PCBP4, NHP2, GSN, FUZ, MAP4K2, NFKBIA, HSD17B8, ATPAF2, RPP30, GDAP1, PCDHB11, PRPF31,
RAC3, UGCG, SNX17, PRDM8, PRR34, DPM2, CCDC106, FNDC11, CGA, SULT1C2, GPX1, NEUROD4, MAPRE3, ARHGEF5, WDR18, SSTR5, TULP1, MYL11, ATP2A1, TINAGL1, GLRA2, SPANXD, SPPL2B, CISH, TBC1D22B,
FOXC2, KAZALD1, H2AC14, SRPX2, FOXL1, BIN1, NCOA2, FBXL15, SPOUT1, LFNG, CYP1A1, S1PR4, SERGEF, SOWAHC, UROS, ST3GAL4, DRG2, PSTPIP1, AMDHD2, H1-1, FARS2, HAAO, PRDM9, ESPN, PUS1,
WNT11, KCNJ12, ATF6B, ULK4, ZNF576, WDR70, SLC16A6, SMAD7, GADD45GIP1, CRYGC, FBXW10B, MAP3K19, IVL, MGMT, MRPL28, CCDC92, PRMT7, CAVIN3, KLF12, MRPL24, FZD8, PIGQ, MAD1L1, NECAB3, ENDOG,
SCN1B, SEM1, RNF25, NTN1, CCL24, TNFRSF14, CRLF1, SPTBN4, RPH3A, KRT16, C12orf43, GRIN2D, ACOT8, PRR4, ASAP2, RENBP, PEX5, KCNIP2, KCNJ9, DLX6, RAB8A, TFPT, MAPK3, CHRNA9, NSMF,
FGF21, LYPD3, OR1A1, ASXL1, H3C1, NPM3, KANK3, MRPL12, MATN4, SCAND1, ACVR1, ACTL7B, HOXA7, TMLHE, ARRB1, H3-4, H1-4, NEURL1, VWA1, PPP6R2, THAP4, GAMT, EPAS1, MXD4, TEX28,
BTG2-DT, AGBL5, TSSC4, NAALADL1, VWA7, FNDC8, CLU, FFAR3, MYF6, DNASE1L1, TNNI2, FSCN2, HS6ST1, TMEM222, CYBA, NUDT3, CHRNE, SNRNP40, FKBP1B, NMUR1, CLEC10A, THRAP3, UBXN1, STK25, KLK14,
ATRAID, RCAN2, LGALS1, EMC6, MYH2, NKX2-8, TNFRSF10C, POU3F3, ETV2, TP53, LATS1, EFNA2, SCN5A, DNAJC17, APAF1, MAP7D3, RHOB, GP2, NDUFA10, BORCS8, CD226, HMCES, LHX1, ASPSCR1, LMAN2L,
FZD9, ABCB11, NOL10, PDE7B, MPDU1, BLK, SLC25A15, APOBEC3F, EXOSC5, TOLLIP, NDUFB7, ST6GALNAC2, SNTG2, GDF2, CLCN1, PRICKLE3

Decreased expression (229):
PHKB, SEC24D, SMC4, VAV3, IFFO1, WDR26, LTN1, TNS1, DMXL2, TEX2, DENND4C, BCHE, CADPS2, RPL30, ENGASE, EFCAB14, MYO5C, PEX11A, TJP1, RAD21, MACIR, DPP6, SF3A1, MMP16, NPHP4,
SEC23B, MLXIP, ZER1, SEC61G, SEC62, GABBR1, PATJ, PIAS1, WASF3, SQOR, FANCI, HIPK1, KRIT1, CHTOP, KCND2, NUMB, MAPK1IP1L, CLPX, SNRPA1, BUB1B, MYD88, SLC13A3, UBR2, TPR, YBX1,
BTN2A2, GSPT2, LIMK2, RPP38, USO1, ANGEL1, LONP2, MYO9A, OTUD4, RPL39L, RPL39, RAPGEF2, AK4, GBE1, VPS39, POLR2J4, EEF1AKMT3, UBE3C, ZFR, ACAP2, ZNF281, MARF1, SNX27, VPS54, BTN2A1,
PLA2G12A, PAN2, MEIS2, RYR2, DDX3X, CYP27B1, CEP350, SRSF11, KCNK1, ATRN, AQP2, PTPRO, HIVEP1, EP300, THOC2, MORF4L1, RPS15, ALDH9A1, GCC1, SLC7A7, SLITRK2, MAP2K1, BCLAF1, AOC3, NASP,
PRRC2C, RPS24, RAD54B, RFPL3, TCP1, API5, CAB39, EHHADH, NOS1AP, CEP68, PGM3, BAHD1, FAM20B, DDX46, SLC35E2B, SLC36A1, SLC23A2, DHX9, PCMTD2, BANP, SYNE2, GOLGA4, PPP1R9A, SMARCA2, WASF2,
STX16, RNF111, RHPN1-AS1, SPAG1, FNBP1, PTPN13, DBT, SYPL1, TUG1, NR0B1, ESRP1, RNF11, PLAAT1, CSAD, TAS2R1, DOCK4, USP33, TMEM147-AS1, PAPOLA, TSPYL5, RBM5, ZNF235, BRD4, DMXL1, BET1,
WASHC4, OLIG2, SRPK1, FRYL, FAM131B, GLS2, KNTC1, MAB21L4, PDHA1, ACSL6, NEK7, STXBP3, PPM1A, SLCO5A1, HSD17B4, LRRFIP1, KLHL9, PLIN1, RCOR1, SRP54, KDM7A, PTK2B, RANBP10, MACROH2A1, GCLC,
MAFG, RUBCNL, CKAP5, BRD7, APOOL, RPL17, SLBP, ZC3H11A, LRP12, ZBTB40, IMMT, YY1AP1, FIP1L1, MCM3, NETO2, RAB11FIP2, HOXD11, FBXO9, SLC25A36, AFF1, RRAGA, DCAF6, USP15, ZNF654, C14orf132,
RPGR, N4BP2L2, GOSR1, KCNN2, NCAPG2, PTDSS1, PAWR, ARHGAP33, FBXL12, PRC1, LGR4, RBBP6, TMEM134, USP29, DLG3, TNXB, PIKFYVE, RNF6, TMEM158, CDC5L, PLS1, AKAP9, UPF2, ANKS1B, NLGN4X,
REPIN1, CNTN1, ANKRD11, DPEP1

Set: BRD-K30013451
